# LJP006 MCF7 24H-geldanamycin-0.04

Organism: Homo sapiens
Source: Enrichr library LINCS L1000 Chem Pert
Set type: genes differentially expressed after treatment with a drug or compound
Resource: https://clue.io/

Up-regulated or higher (22):
- ABCC5 (ATP binding cassette subfamily C member 5)
- ACKR3 (atypical chemokine receptor 3)
- AMOTL2 (angiomotin like 2)
- ARHGAP29 (Rho GTPase activating protein 29)
- CAB39 (calcium binding protein 39)
- CRYZ (crystallin zeta)
- DUSP1 (dual specificity phosphatase 1)
- ECM1 (extracellular matrix protein 1)
- FOLR1 (folate receptor alpha)
- FXR1 (FMR1 autosomal homolog 1)
- H2AZ2 (H2A.Z variant histone 2)
- IFITM2 (interferon induced transmembrane protein 2)
- LCN2 (lipocalin 2)
- LOXL2 (lysyl oxidase like 2)
- LTB (lymphotoxin beta)
- NPTX2 (neuronal pentraxin 2)
- PBXIP1 (PBX homeobox interacting protein 1)
- QPRT (quinolinate phosphoribosyltransferase)
- REEP1 (receptor accessory protein 1)
- RHOV (ras homolog family member V)
- TCFL5 (transcription factor like 5)
- WSB1 (WD repeat and SOCS box containing 1)

Down-regulated or lower (33):
GJA1, FABP7, DTL, FGFR3, SERPINE1, MELK, EGR3, ANOS1, JAG1, KRT14, INHBA, KRT17, PTX3, POLE2, SPP1, CDC25A, NDNF, BHLHE41, WARS1, TLR4, GINS2, KRT6A, SERPINE2, CXCL14, SLC1A1,
TMEM47, ENDOD1, GNAI1, TM4SF1, SEMA6A, WSB2, EIF5, NTRK2
